Methylene-Blue
Homo sapiens, Enrichr library LINCS L1000 Chem Pert Consensus Sigs

Set type: genes differentially expressed after treatment with a drug or compound
Resource: https://maayanlab.cloud/sigcom-lincs/#/Download

Up-regulated or higher (247):
S100A2, STC2, PTPRD, SPON2, PTGDS, DUSP5, GPM6B, C1R, UCK2, SOX9, CNPY3, KLK10, CXCL8, NXN, THY1, CCND1, FOSL1, CPA3, COL3A1, TGFB1I1, GEM, NTRK2, TRMT1, PAK1IP1, CAMKK2,
KLF6, AKR1B1, SPARCL1, NOP2, DIMT1, VPS72, HEATR1, CXCL14, COL14A1, PLAAT4, HOPX, TMEM176A, CST6, OGFOD3, ZSCAN18, KRT14, MXRA5, DDIT3, GUCY1A1, DEGS1, FST, MMP7, TPSAB1, KRT6A, FEZ1,
DKC1, RIPK2, PGAP3, PHLDA2, YRDC, GDF15, IDO1, ING3, ATF3, TTC39A, SORBS3, SPRY1, REXO2, BIN1, MCM4, MT1M, MAK16, CXCL10, LDOC1, EPS8, MAN1C1, RGS5, STAT5A, RNASE1, DKK1,
CALML3, SLC47A1, FRZB, IFITM1, KRT17, INHBB, MITF, MRPS2, PPARG, PLAGL1, LYPD3, GADD45A, ME3, KAZN, ADGRF5, PENK, MTA1, GGT1, HDAC9, MTHFD2, DLK1, IL7R, KIF13B, DPH2, SERPINB6,
CD69, ARL2, SNAI2, RRP12, PPIH, RSAD1, TNIP2, MCM5, PARVB, MACROD1, S100A7, CUEDC1, MET, PTN, CTPS1, MRPL9, DEFB1, CD84, GAL, APOL6, BCL7B, SIK1, ZFP36L2, ADAMTS1, ARMCX6,
SEMA5A, CD34, GAS6, SUV39H1, CAPG, BHLHE41, SPINK2, METTL1, APOD, SCGB2A2, TPSB2, SERPINE1, ARAF, PRR5, PFKL, NXT1, GSTM3, MLPH, ZNF202, AMOTL2, PCOLCE, IRF1, BYSL, PHGDH, MGLL,
VEGFA, KRT23, HOXC10, LIF, EMP1, IER3, LPAR1, RBPMS, SCGB2A1, TSKU, FHL2, KANK1, CHN1, BRIX1, SLC7A1, GSAP, CCL19, DLC1, RAP1GAP, RGS16, UTP14A, XBP1, CHAC1, PDGFRA, SCGB1D2,
MAP7, SFN, DDX21, MCM2, CDC42EP1, LGALS9, AMMECR1, RRAGD, FKBP11, TTC17, SLC3A2, SERPINB2, DDX11, TRIM29, INPP1, PUM3, PFN2, LMNA, COMT, PLBD1, MX1, RHOBTB3, DDAH1, TACSTD2, PYCR1,
CA12, FGFR3, BGN, GPX2, SLC1A3, KLF4, UTP18, ZBTB20, KRT6B, RCAN2, STK39, PLPP3, FEZ2, A2M, RPIA, CNN3, ECM1, AREG, ZIC1, ELN, CPM, ARHGEF2, BOP1, CTSK, CD248,
VTCN1, GREM1, IFI44L, GOLIM4, MTMR1, ID4, KRT1, CRYAB, NID2, CALML5, ITM2A, PXDC1, SSPN, ZNF593, MBP, EML3, KRT16, RCAN1, ZNF91, ZNF586, KRT5, RCN1

Down-regulated or lower (246):
SET, CCN2, SGK1, IGFBP2, SELENOT, SLC6A15, PSMA6, SIRPA, PNRC1, CENPF, CCNA2, DHCR24, WBP1L, GASK1B, ACP1, DHRS2, RAB4A, MSRB1, TFDP1, MBNL1, PLOD1, ASPM, GCH1, HSPA1A, PON3,
CDC25C, BAG3, PLN, FLI1, FLNA, NDC80, PRKACB, MKI67, ZNF277, CANX, TGFBR2, LYPD1, TCN1, PLCB1, CDC50A, PGAM1, CEP55, IFNGR1, MYH10, EAPP, CENPE, TNNT1, CDH2, ZFYVE21, CKS2,
ATP5F1C, CALD1, UBR5, PRKCB, FAM111A, NMD3, SLC1A1, RGS10, PLK1, SARAF, FBXO2, NUSAP1, GNAI2, JPT1, NDUFB5, HHEX, AP1S1, HMGB3, MOAP1, PSAP, SULT1A1, HSPD1, YIPF5, CYB5B, ADAM10,
SLC9D1, ACTB, TSPAN13, IRS2, DNAJA1, SOX11, PAK1, GIMAP4, GDE1, GNAI3, KIF11, GDI2, RBP1, ADH1C, HSPA6, BUB1, SLC6A14, CAPRIN1, CA9, KIF14, TPM2, FBXO21, HMMR, ARPC5, CCNC,
GRN, ELAVL4, IRAK3, CNOT6, SEL1L, ZC3H13, SGPP1, SUMO1, CALCRL, CSF1R, WIPI1, WT1, GYS1, SRSF1, SST, TMEFF1, PAGE4, EIF5, KIF20A, FKBP1A, ADD3, TIMP3, UBE2S, ANXA3, CEMIP,
FGD6, KIF18A, MARCKS, BNIP3L, TM7SF2, MGAM, SLC35E2B, MGAT2, CCNG1, TWSG1, LTA4H, BSG, PDIA3, MFSD1, HSPH1, KDM3A, SCD, GABARAPL2, ALOX5, HSPE1, KDM5B, NPTN, PEG10, NDUFV2, TBL1XR1,
RTN3, ORMDL2, ACTR2, UCP2, DLGAP5, HACD3, EXOC5, TM9SF2, SPINT2, STX1A, DSTN, CDKN3, GNS, MRPS16, HIPK3, CES1, ME2, CARHSP1, HBP1, RAB1A, AOPEP, TPP1, SELENBP1, ZBTB1, MBD2,
TLR4, TXNDC9, COL8A1, PTEN, LPCAT1, TSPYL5, CDK2AP2, PTTG1, DMXL2, HMGN1, RNASET2, ARID4B, SCAMP1, CKAP2, CITED2, MAB21L2, DNAJB4, FNBP1, PRKAR2B, CPD, CTSH, GLRX, CALCA, MAFB, FOXO4,
MBOAT7, OSBPL11, ATP6V0E1, SERP1, MNDA, NHERF1, DPYSL2, MS4A3, MAOA, TREM1, DYNLL1, CNOT8, CCNG2, ARL6IP1, ALDOC, SLC39A6, KCTD12, SLC16A1, TFPI, SERINC3, SPTSSA, ALCAM, MXI1, MED6, DAPK1,
MKNK2, LIG4, NRBF2, NRP1, IDI1, SEZ6L2, IARS2, ARL6IP5, CDK19, PSRC1, HECA, HSD17B11, KPNA2, MAP1LC3B, ACSL3, ESYT1, ATOX1, TMEM135, CCK, JAK1, RNF167
